3,3',4,4'-Tetrachlorobiphenyl 36187 human GSE6878 sample 3272
Homo sapiens, Enrichr library Drug Perturbations from GEO

Study: GSE6878
Set type: genes differentially expressed after treatment with a drug or compound
Resource: http://www.ncbi.nlm.nih.gov/geo/

Up-regulated or higher (290):
MT2A, RPL18, JAG1, PLOD3, HERPUD1, DSP, COX7B, UQCRH, C1QBP, RPS15, RPA3, FAM169A, CLIC1, GNE, BHLHE40, SRXN1, RACK1, GMDS, RPS6KA3, PGM1, CCL20, TXNDC12, WDR82, SDHA, DLK1,
APOC1, TOMM7, MT1HL1, MT1E, HPCAL1, COXFA4, RPN2, TNFRSF21, TAF1D, SEC61B, BAG3, CEBPB, THAP12, SERTAD2, TM4SF1, PLOD1, RPS5, SERPINF1, LRRC47, TMEM123, HLA-C, CCNB1IP1, C6orf62, NDUFAB1, ATP6V1F,
MRPL16, H4C3, DDX21, LOC100507328, SLC16A6, RPS19, CHCHD2, POLR2L, SLC2A1, SLC38A2, EPHA2, LAMP1, NDUFS5, ATF4, SAT1, ATP5MK, NBPF11, ASGR2, IER3, SAA4, GARS1, SOS1, HINT1, MMD, AKR1C3,
POLR2G, MT1H, IFITM2, EIF3H, UBC, HS3ST3B1, ISCU, LOC100505584, ORC6, MZT2A, IAH1, TMEM14C, MRPS35, APOE, AMD1, ID1, FGL1, DNAJB1, NOP56, SLC25A33, SNHG6, AMBP, RPL39, NEDD9, SLIRP,
TGFBR3, ADM, COCH, WDR12, TKT, TGFBR2, COX7C, TRIB1, ENC1, MLH1, PPP2CB, RPS26, EIF3CL, FAM171A1, LOC100510649, PRDX2, ATP1A1, CYC1, F2, MT1F, KGD4, TXNRD1, AKR1B1, TMEM258, RPL28,
GSTO1, KRT18, TOB1, ERRFI1, MIF, PHB2, RPL41, RPS25, MYC, CRLF1, PRAG1, ZFAS1, GLRX, TGFBI, LAP3, DDOST, RPS13, RPL30, PITPNB, RABGGTB, HGS, NFIL3, OXA1L, TMA7, SERPINA3,
TXN, PPA1, RBCK1, GDF15, NME7, TMCC1, BOD1, CCN2, NQO1, SASH1, NOP58, ADSL, SNRPF, CDR2, RELN, SINHCAF, COASY, RASD1, BOLA2, TRIB3, FAU, ODAM, ETFB, SDHAP1, SNURF,
EIF1, COX6C, SDF4, MRPS24, FABP5, PHC2, TNFRSF12A, RPL35, HSPA1A, EEF1D, TRMT112, KLHDC2, ROMO1, VMP1, PIM3, TRMT11, MAP2K1, ECHS1, SNRPB, SLC19A2, SPRY4, NBPF14, LOC100505497, GNG5, NACA4P,
RPL27, NDEL1, MT1X, ARCN1, VDAC2, SF3B5, CAP1, GNA13, RPS14P3, SLC7A5, MBL2, PXDC1, PNPT1, POM121C, HSPA1B, LOC440983, SEMA4C, CTSA, CPE, DDX39A, SRSF2, ITGA2, AKAP12, GCLM, EPCAM,
SEPHS2, DDIT4, YAP1, NDUFC1, SOWAHC, SLC7A11, SLC20A1, GOT1, NDUFA13, AP1G2, CCN1, SERPINE1, MYADM, TIMP1, NBPF10, MT-CO1, GPX4, MYL12A, MORF4, RPL13AP6, ATRAID, SAT2, NBPF15, TMEM181, COX5A,
RPL7L1, TNFRSF10B, AKR1B10, SRSF11, H3P6, MT1G, KIAA1191, CYP1A1, UQCRQ, DUSP6, IRX3, TALDO1, LOC728825, RBM6, LOC100505937, MCL1, LRRC8A, EPS8, ATP5ME, HSP90AB1, ZFAND2A, AGT, GCLC, CD63, IGFBP1,
SLC25A6, ATXN10, RPLP0P6, TXNDC5, C3, SNRPG, PAPSS1, F2RL1, IGDCC3, NIPA2, MAN1A1, PRPF19, PEG3-AS1, RPF2, HCAR3

Down-regulated or lower (310):
A1CF, ABCC6P1, ACLY, ACTB, ACTG1, AGPAT1, AHCY, AHSG, AIDA, ALDH2, ALG8, AMZ2, ANP32A, ANXA5, AP3S1, APOH, ARF4, ARHGAP18, ARID3A, ARL6IP1, ARPC1A, ASGR1, ATP1B1, ATP5F1A, ATP5F1B,
ATP5PD, BEX1, BLCAP, BMP4, BNIP3, BPIFB2, BZW2, CALM2, CALR, CANX, CAPZA1, CBX1, CBX3, CCT3, CEBPA, CFL1, CHP1, CIDEB, CKB, CKS2, CMC2, COMMD8, COX7A2L, CPNE1, CS,
CSDE1, CSE1L, CTNNAL1, CTNNB1, CTNND1, CUTA, DAD1, DARS1, DCAF6, DCXR, DDX39B, DEK, DHCR24, DNAJB11, DPYSL2, DUSP9, DUT, DYNLL1, ECI2, EEF1A1, EEF1A1P9, EEF1E1, EEF1G, EIF3E, EIF4A3,
EIF4H, EMC4, EPHX1, ERH, ETV4, FADS1, FAM8A1, FASN, FGG, FKBP1A, FTL, GABARAPL2, GAPDH, GDI2, GGCT, GINS1, GLDC, GLO1, GLRX5, GLUD1, GMNN, GMPR2, GPC3, GPX3, GTF2IP1,
H1-0, H3-3B, HACD2, HADHB, HAUS4, HEBP2, HMGA1, HMGB1, HMGN1, HMGN2, HMGN3, HNRNPA1, HNRNPA3, HNRNPH1, HNRNPL, HSD17B11, HSP90AA1, HYOU1, ID2, IFNGR2, IGF2, ILF2, INTS13, JAGN1, KDELR1,
KDELR2, KRT8, KTN1, LARP1, LASP1, LBR, LDHA, LIN28B, LINC00261, LOC399491, LUZP6, LYRM1, LYZ, MAGED1, MAL2, MALAT1, MARCKS, MARCKSL1, MBNL3, MCM3, MGME1, MID1IP1, MIR1244-3, MLF2, MMADHC,
MORF4L2, MRPL18, MRPL33, MRPL50, MSMO1, MT-CO2, MT-ND2, MT-ND4, MTCH1, NACA, NARS1, NCKAP1, NCOA4, NDUFA1, NDUFS2, NEDD8, NFKBIA, NME1, NME1-NME2, NME4, NOTUM, NPM1, NUCLEOLIN, NUDT21, ODC1,
OPHN1, OSTC, PABPC1, PABPC3, PABPN1, PARK7, PCNA, PDCD10, PDIA6, PEBP1, PEG10, PEG3, PFDN2, PFN1, PFN2, PGRMC1, PKD1P1, PKM, PLOD2, PLS3, PPIB, PPIF, PPM1G, PPP1CC, PRDX6,
PRMT5, PRR13, PSMA6, PSMB3, PSMB4, PSMD14, PSME1, PTGES3, PTMA, PTMAP5, PTP4A1, PTPRO, RAB1A, RAB5C, RAD51AP1, RBM4, RBP4, RHOA, RMI2, RPL13A, RPL14, RPL17, RPL19, RPL23, RPL31,
RPL34, RPL36A, RPL38, RPL4, RPL6, RPN1, RPS12, RPS20, RPS27L, RPS3, RPS4X, RPS6, RPS7, RPS8, RRM1, SCP2, SDC2, SEC11C, SEC23A, SEC23B, SEC31A, SELENOT, SERINC5, SET, SETP4,
SF3B1, SGK1, SKP1, SLC25A5, SNRNP40, SNRPD3, SNX6, SOX9, SP5, SPCS2P4, SQLE, SRM, SRP54, SRP9, SRSF5, SRSF6, SRSF9, SSR1, STT3A, SUMO1, SUMO2, SUMO4, TBCA, TCP1, TIMCC,
TM2D2, TM9SF2, TMBIM6, TMED2, TMEM14A, TMEM230, TMX1, TMX2, TOP2B, TPT1, TRAM1, TSPYL4, TUBA1B, TUBA1C, TUBB, TXNDC9, UAP1, UBA1, UBE2V1, UGDH, UGT2B28, UHRF1, UNG, UQCR10, UQCRB,
VAT1, VCP, VDAC3, XRCC5, YBX1, YWHAG, YWHAQ, YWHAZ, ZRANB2, ZWINT
